Gene list: ATN1-HTT Shared Co-Expressed Genes In HD-associated Brain Region PMID29249939
Species: Mus musculus
Database: Enrichr library HDSigDB Mouse 2021
Study: PMID:29249939
Set type: gene signatures collected for Huntington's disease research
Resource: https://www.hdinhd.org/

Genes (60):
Sh3bp5l, Atg13, Igsf8, Sptan1, Megf8, Zdhhc16, Pip5k1c, Plekhm2, Sgsm3, Arhgef11, Abca3, Atad3a, Ankrd11, Rusc2, Pus1, Vps53, Clptm1, Psmd3, Smarca4, Rab40c, Ppp1r12c, Gak, Dvl1, Zgpat, Prrc2a,
Ikbkg, Tubg2, Vps11, Scap, Ubr4, Dmap1, Cmtr1, Cidec, Ap3d1, Abhd8, Cdk16, Uba1, Stub1, Nlgn2, Ap3b2, Nelfb, Sbf1, Actr1b, Mark2, Klhdc3, Ppp1r37, Srebf2, Ywhae, Poldip2, Men1,
Nudcd3, Trmt1, Parp6, Adgrl1, Hmga1, Creld1, Btbd2, Cbx6, Rab35, Mprip
